# ADPRH

Organism: Homo sapiens
Source: Harmonizome dataset CM4AI KOLF21J CRISPRi Gene Perturbation Atlas
Set type: gene perturbation
Association: gene-gene perturbation associations by differential expression of gene A following perturbation of gene B
Measurement: gene expression by RNA-seq

ADP-ribosylarginine hydrolase. The enzyme encoded by this gene catalyzes removal of mono-ADP-ribose from arginine residues of proteins in the ADP-ribosylation cycle. Unlike the rat and mouse enzymes that require DTT for maximal activity, the human enzyme is DTT-independent. Alternatively spliced transcript variants that encode different protein isoforms have been described. [provided by RefSeq, May 2014] (NCBI Entrez Gene Database, 141)

Increased expression (239):
SLCO1B3, PGBDF, CNTNAP4, GJB1, MUC5B, CSTL1, NFAM1, TUBB8, RSPO3, ASPG, SPINT3, DPEP2, BTLA, ZNF582, PLEKHG7, SLC6A3, USP26, CHRND, NPPC, SPINK6, CYP2E1, TRIM15, PCDHB8, ZNF184, OTUD6A,
ABCG5, CPLX4, OR4D9, AIPL1, SPACA5, MAS1, ITIH2, GAD2, NPY, DDX53, SGCG, CLEC14A, MRC1, GUCY2D, HCST, TMEM217, LCN12, TTLL2, MROH6, MEIKIN, MAGED4, GMNC, PTGS2, OR51A4, WEE2,
LOC124900192, CPLANE2, MAB21L4, LBHD2, ALPG, STYXL2, GNGT2, APOBEC3H, IFIT1B, TREX2, DOK7, GARIN1A, CFAP97D1, SCPPPQ1, CIMIP4, LY6S, FAM237A, NOTCH2NLB, H3C3, UBE2L5, H2BW2, NFILZ, ITPRID1, F5, CLEC6A,
CSAG3, ZIC4, TMEM235, ULBP3, AMHR2, CD48, MAGEB1, DMP1, CPED1, SPDYE6, SMPDL3A, IL6, OR2L2, SYT15, CNTN6, DLK1, NPIPB8, PABPC1L2B, OR2D3, FAM131C, CNTFR, PRR4, RASAL3, FPR2, CELA2B,
ORM2, GCGR, CNTF, NLRC3, PSG6, TNN, DLX3, PIH1D2, FNDC9, KLHL41, ANKRD62, FOSB, GFY, SCGB1A1, CMTM2, EFCC1, NPIPB15, ZNF365, RTBDN, FCRLB, NT5DC4, EGR2, DRD3, C2CD4D, C2CD4B,
C2CD4A, COL6A5, PCDHGA7, ZCCHC12, ENTPD3, SNX31, APOBEC2, SERINC4, ARHGAP20, AKNAD1, ITGA10, CLEC4G, HLA-DQA1, SAMD7, ANKS4B, SERPINB7, ASCL2, ANKRD2, TMPRSS12, LHB, TGM7, GOLGA8H, LAMB3, PCSK1, MMP12,
ETV3L, PPP1R27, SLC17A6, C17orf78, OXER1, OR14A2, GPRC6A, ZBED6, ASAH2, SLA, IGIP, POU3F3, LST1, TYR, GOLGA8S, PXT1, RIN1, LRRC74B, SPINT4, OTX1, AOC2, DBH, APOL6, EYA4, LPO,
CDCA3, REM2, SLC15A1, SCYL1, STYXL1, STAG1, STAT3, SMOC2, SLTM, SPMIP6, SEC23IP, IRX3, TRHR, VDAC3, FMO1, CNDP1, GRAMD2A, NLRP2, L2HGDH, PDE3B, RAI14, EDA, PTAR1, IGFBP3, ZNF524,
PI4K2A, CRY1, PNRC2, OR8D4, OR10A2, PCMTD1, NPHP1, AHI1, IKBKB, PSME4, PXN, DNAH7, BRK1, EGLN3, SEC11A, FAM110B, WNK1, ARMC5, MED13L, MRPL36, CNOT6L, BRAF, TMEM151B, SLC25A10, ANP32A,
TLE1, SF3A2, SLC7A6, CTNND1, COL5A1, MAFG, ADCY2, NANOS1, TMEM243, C5orf24, GFRA1, PMM2, SLAIN1, FANCB

Decreased expression (112):
STBD1, ZNF879, NRG4, GRID1, SLC35D1, SLC5A12, MBOAT4, IGFBP7, SHOX2, PIK3IP1, CDHR4, C3orf18, PARVG, CYP26A1, GJB5, BATF2, DISP2, HSD3B7, SLC37A2, HPGD, ST8SIA4, CCDC38, FBP1, ALDH4A1, PIRT,
IDI2, LOC124904542, CATSPER4, RAMACL, SERPINB8, PLA2G2A, CPNE5, MAP3K6, RELN, F2RL2, PRDM6, INHBC, RASL10A, EMC6, SLC15A2, CEP295, SCAMP4, SPRYD3, NDUFAF7, PPP1R18, SGK1, NDUFAB1, LUZP2, PTRH2, PYCR3,
NANOGP8, GLMP, FOXO3B, TMEM67, YBX1, C14orf119, MRPL35, BAX, VAMP5, CRYAB, C3orf62, PAXBP1, KLRD1, NLRC5, C9orf72, RBM12B, EDRF1, KIAA0513, CDKL1, CDK7, CCDC181, KNSTRN, WDR13, OSER1, LPAR3,
ARHGAP11B, TMBIM6, NDE1, SCO1, ARPP19, NES, RPL10A, SUB1, DGKB, TNIK, ATP5MC3, GPAT4, HMGB2, AFP, LRP11, POU2AF3, SPATA18, PEX11G, PI15, CST6, FRMD1, CCS, FAH, HPN, UBTF,
TIMM9, ARL2, RNF157, POMP, DYRK2, BTBD1, ACTN2, NOM1, TAF13, PRR7, PRPF3, MAL2
